CPC006 HA1E 6H-ym-155-0.31
Homo sapiens, Enrichr library LINCS L1000 Chem Pert

Set type: genes differentially expressed after treatment with a drug or compound
Resource: https://clue.io/

Up-regulated or higher (125):
- AASS (aminoadipate-semialdehyde synthase)
- ABCA4 (ATP binding cassette subfamily A member 4)
- ABCF2 (ATP binding cassette subfamily F member 2)
- ADCY2 (adenylate cyclase 2)
- ADH5 (alcohol dehydrogenase 5 (class III), chi polypeptide)
- ADRA2A (adrenoceptor alpha 2A)
- AKR1B1 (aldo-keto reductase family 1 member B)
- ALDH3A2 (aldehyde dehydrogenase 3 family member A2)
- AMDHD2 (amidohydrolase domain containing 2)
- AP2S1 (adaptor related protein complex 2 subunit sigma 1)
- APC2 (APC regulator of Wnt signaling pathway 2)
- APOE (apolipoprotein E)
- APOOL (apolipoprotein O like)
- AQP1 (aquaporin 1 (Colton blood group))
- ARHGAP19 (Rho GTPase activating protein 19)
- ARHGAP22 (Rho GTPase activating protein 22)
- ARID5B (AT-rich interaction domain 5B)
- ARL4C (ARF like GTPase 4C)
- ARRB2 (arrestin beta 2)
- ASRGL1 (asparaginase and isoaspartyl peptidase 1)
- ATG12 (autophagy related 12)
- ATG9A (autophagy related 9A)
- ATP11A (ATPase phospholipid transporting 11A)
- ATP1A1 (ATPase Na+/K+ transporting subunit alpha 1)
- ATP2C1 (ATPase secretory pathway Ca2+ transporting 1)
- ATP5F1D (ATP synthase F1 subunit delta)
- ATXN10 (ataxin 10)
- BAP1 (BRCA1 associated deubiquitinase 1)
- BBX (BBX high mobility group box domain containing)
- BCKDK (branched chain keto acid dehydrogenase kinase)
- BCL10 (BCL10 immune signaling adaptor)
- BCLAF1 (BCL2 associated transcription factor 1)
- BLK (BLK proto-oncogene, Src family tyrosine kinase)
- BRD3OS (BRD3 opposite strand)
- BRS3 (bombesin receptor subtype 3)
- BTN2A2 (butyrophilin subfamily 2 member A2)
- BZW1 (basic leucine zipper and W2 domains 1)
- C5 (complement C5)
- CA4 (carbonic anhydrase 4)
- CACNG4 (calcium voltage-gated channel auxiliary subunit gamma 4)
- CACNG5 (calcium voltage-gated channel auxiliary subunit gamma 5)
- CASP1 (caspase 1)
- CASP5 (caspase 5)
- CCL25 (C-C motif chemokine ligand 25)
- CCR9 (C-C motif chemokine receptor 9)
- CD44 (CD44 molecule (IN blood group))
- CDC40 (cell division cycle 40)
- CEP76 (centrosomal protein 76)
- CHD7 (chromodomain helicase DNA binding protein 7)
- CLCNKB (chloride voltage-gated channel Kb)
- CLDN7 (claudin 7)
- CPD (carboxypeptidase D)
- CRYGA (crystallin gamma A)
- CRYGB (crystallin gamma B)
- CRYGC (crystallin gamma C)
- DCAF11 (DDB1 and CUL4 associated factor 11)
- DCTN5 (dynactin subunit 5)
- DDB1 (damage specific DNA binding protein 1)
- DKC1 (dyskerin pseudouridine synthase 1)
- DTNA (dystrobrevin alpha)
- EIF2S2 (eukaryotic translation initiation factor 2 subunit beta)
- EN1 (engrailed homeobox 1)
- ERG (ETS transcription factor ERG)
- ESR1 (estrogen receptor 1)
- FAIM (Fas apoptotic inhibitory molecule)
- FBXL12 (F-box and leucine rich repeat protein 12)
- FLJ42627 (uncharacterized LOC645644)
- GPATCH1 (G-patch domain containing 1)
- GPR107 (G protein-coupled receptor 107)
- GPR22 (G protein-coupled receptor 22)
- GRN (granulin precursor)
- H4C4 (H4 clustered histone 4)
- HAVCR1 (hepatitis A virus cellular receptor 1)
- HCG4B (HLA complex group 4B)
- HDGFL3 (HDGF like 3)
- HEMK1 (HemK methyltransferase 1, mitochondrial release factors N(5)-glutamine)
- HFE (homeostatic iron regulator)
- HIGD1B (HIG1 hypoxia inducible domain family member 1B)
- HIGD2A (HIG1 hypoxia inducible domain family member 2A)
- HNF4G (hepatocyte nuclear factor 4 gamma)
- HNRNPAB (heterogeneous nuclear ribonucleoprotein A/B)
- IRS4 (insulin receptor substrate 4)
- ITCH (itchy E3 ubiquitin protein ligase)
- JPT2 (Jupiter microtubule associated homolog 2)
- KCNJ3 (potassium inwardly rectifying channel subfamily J member 3)
- KCTD5 (potassium channel tetramerization domain containing 5)
- LAMA2 (laminin subunit alpha 2)
- LDAH (lipid droplet associated hydrolase)
- LSM14A (LSM14A mRNA processing body assembly factor)
- MAPRE3 (microtubule associated protein RP/EB family member 3)
- MARS1 (methionyl-tRNA synthetase 1)
- NABP1 (nucleic acid binding protein 1)
- NR4A3 (nuclear receptor subfamily 4 group A member 3)
- NUDT21 (nudix hydrolase 21)
- OGFRL1 (opioid growth factor receptor like 1)
- OSBPL7 (oxysterol binding protein like 7)
- P4HTM (prolyl 4-hydroxylase, transmembrane)
- PAX4 (paired box 4)
- PLCE1 (phospholipase C epsilon 1)
- PSMB5 (proteasome 20S subunit beta 5)
- PSME4 (proteasome activator subunit 4)
- PTK2B (protein tyrosine kinase 2 beta)
- REX1BD (required for excision 1-B domain containing)
- RGS2 (regulator of G protein signaling 2)
- RHOV (ras homolog family member V)
- SGF29 (SAGA complex associated factor 29)
- SH3BP5 (SH3 domain binding protein 5)
- SMNDC1 (survival motor neuron domain containing 1)
- SYK (spleen associated tyrosine kinase)
- SYNGR3 (synaptogyrin 3)
- TAF4 (TATA-box binding protein associated factor 4)
- TAFAZZIN (tafazzin, phospholipid-lysophospholipid transacylase)
- TBC1D1 (TBC1 domain family member 1)
- TGFB2 (transforming growth factor beta 2)
- TLCD3A (TLC domain containing 3A)
- TMCO1 (transmembrane and coiled-coil domains 1)
- TMEM97 (transmembrane protein 97)
- UBE2C (ubiquitin conjugating enzyme E2 C)
- UBQLN2 (ubiquilin 2)
- UCP3 (uncoupling protein 3)
- URI1 (URI1 prefoldin like chaperone)
- UTP14A (UTP14A small subunit processome component)
- WASHC3 (WASH complex subunit 3)
- ZKSCAN5 (zinc finger with KRAB and SCAN domains 5)
- ZNF512B (zinc finger protein 512B)

Down-regulated or lower (85):
PSMD9, CD164, CDKN1C, HSPH1, EGOT, ZNF79, HGF, STAT5B, ZNHIT2, RECK, ACAA1, PLA2G15, HLTF, HBS1L, CLEC7A, H2BC8, BHMT2, ZNF787, HOXD10, STAT3, EGFR, PLSCR4, MELK, SNAPC3, UBE2J1,
SQLE, SLC38A6, ZNF274, PRUNE1, BABAM2, PLXNA1, HPCAL4, ITGB5, DDX3X, MAPKAPK2, CALM1, PPIG, ATF4, SLC22A1, APIP, PCM1, B9D2, SIKE1, PLSCR2, DAZAP1, SKP1, CSNK1G2, EIF5A, PLEKHH3, SLC30A10,
FH, RPN1, SPAG7, PODXL, SSTR3, ZNF783, GART, CTSD, COL4A6, NUS1P3, GABBR2, ABCE1, BMP2K, LILRB3, ATP8A1, ARL3, ZNHIT3, OXA1L, ZNHIT6, CHIC2, LPGAT1, RNASEH2A, ACOX1, CCL19, AJAP1,
HTR5A, ASB1, GAPDH, SPINK2, TP53BP1, HOXA6, FLAD1, EPCAM, CDC25B, SLC29A1
